Organism: Homo sapiens
Source: Enrichr library LINCS L1000 Chem Pert
Set type: genes differentially expressed after treatment with a drug or compound
Resource: https://clue.io/

Up-regulated or higher (47):
- AOX1 (aldehyde oxidase 1)
- APMAP (adipocyte plasma membrane associated protein)
- ASB4 (ankyrin repeat and SOCS box containing 4)
- ATP5MJ (ATP synthase membrane subunit j)
- ATP6V0C (ATPase H+ transporting V0 subunit c)
- BLVRB (biliverdin reductase B)
- C2orf68 (chromosome 2 open reading frame 68)
- CA4 (carbonic anhydrase 4)
- CACNA1I (calcium voltage-gated channel subunit alpha1 I)
- CACNG4 (calcium voltage-gated channel auxiliary subunit gamma 4)
- CACNG5 (calcium voltage-gated channel auxiliary subunit gamma 5)
- CAPZA2 (capping actin protein of muscle Z-line subunit alpha 2)
- CCHCR1 (coiled-coil alpha-helical rod protein 1)
- CCND3 (cyclin D3)
- CDC14B (cell division cycle 14B)
- CEACAM3 (CEA cell adhesion molecule 3)
- CEP135 (centrosomal protein 135)
- CERS4 (ceramide synthase 4)
- CHD8 (chromodomain helicase DNA binding protein 8)
- CREB3L1 (cAMP responsive element binding protein 3 like 1)
- DDB2 (damage specific DNA binding protein 2)
- DKK3 (dickkopf Wnt signaling pathway inhibitor 3)
- DNAI2 (dynein axonemal intermediate chain 2)
- DNAJB4 (DnaJ heat shock protein family (Hsp40) member B4)
- DRP2 (dystrophin related protein 2)
- DUSP3 (dual specificity phosphatase 3)
- EFR3B (EFR3 homolog B)
- ELAVL1 (ELAV like RNA binding protein 1)
- ENPP1 (ectonucleotide pyrophosphatase/phosphodiesterase 1)
- EPS8L2 (EPS8 signaling adaptor L2)
- ERAP1 (endoplasmic reticulum aminopeptidase 1)
- ERLIN1 (ER lipid raft associated 1)
- F11R (F11 receptor)
- GAPDH (glyceraldehyde-3-phosphate dehydrogenase)
- GRM1 (glutamate metabotropic receptor 1)
- HLA-DRA (major histocompatibility complex, class II, DR alpha)
- ITCH (itchy E3 ubiquitin protein ligase)
- JPT2 (Jupiter microtubule associated homolog 2)
- LAPTM4A (lysosomal protein transmembrane 4 alpha)
- MAB21L1 (mab-21 like 1)
- NPR2 (natriuretic peptide receptor 2)
- P4HTM (prolyl 4-hydroxylase, transmembrane)
- PAX8 (paired box 8)
- RBMX (RNA binding motif protein X-linked)
- SPICE1 (spindle and centriole associated protein 1)
- TAPBPL (TAP binding protein like)
- TBC1D1 (TBC1 domain family member 1)

Down-regulated or lower (69):
- ACAT1 (acetyl-CoA acetyltransferase 1)
- ACOX1 (acyl-CoA oxidase 1)
- ACTL7A (actin like 7A)
- ADAM20 (ADAM metallopeptidase domain 20)
- ADRB3 (adrenoceptor beta 3)
- ANK2 (ankyrin 2)
- APOC4 (apolipoprotein C4)
- ARF1 (ARF GTPase 1)
- ARL6IP4 (ARF like GTPase 6 interacting protein 4)
- ATP6V0E1 (ATPase H+ transporting V0 subunit e1)
- ATXN2L (ataxin 2 like)
- BAX (BCL2 associated X, apoptosis regulator)
- BIRC3 (baculoviral IAP repeat containing 3)
- CALCRL (calcitonin receptor like receptor)
- CAMSAP2 (calmodulin regulated spectrin associated protein family member 2)
- CASP3 (caspase 3)
- CBLL1 (Cbl proto-oncogene like 1)
- CCDC40 (coiled-coil domain 40 molecular ruler complex subunit)
- CD33 (CD33 molecule)
- CENPM (centromere protein M)
- CEP164 (centrosomal protein 164)
- CREBZF (CREB/ATF bZIP transcription factor)
- CRTAP (cartilage associated protein)
- CTNNA1 (catenin alpha 1)
- CYP1B1 (cytochrome P450 family 1 subfamily B member 1)
- DBP (D-box binding PAR bZIP transcription factor)
- DDX19A (DEAD-box helicase 19A)
- DSCR4 (Down syndrome critical region 4)
- EFCAB11 (EF-hand calcium binding domain 11)
- FGA (fibrinogen alpha chain)
- FGF5 (fibroblast growth factor 5)
- FSHB (follicle stimulating hormone subunit beta)
- GATA2 (GATA binding protein 2)
- H3C11 (H3 clustered histone 11)
- HCG4B (HLA complex group 4B)
- HLA-DMA (major histocompatibility complex, class II, DM alpha)
- ICAM3 (intercellular adhesion molecule 3)
- IGFALS (insulin like growth factor binding protein acid labile subunit)
- IL1B (interleukin 1 beta)
- IPO13 (importin 13)
- KDSR (3-ketodihydrosphingosine reductase)
- LHX1 (LIM homeobox 1)
- LINC01565 (long independently transcribed non-coding RNA 1565)
- MAP2K2 (mitogen-activated protein kinase kinase 2)
- MEIS3P1 (Meis homeobox 3 pseudogene 1)
- MTFR1 (mitochondrial fission regulator 1)
- MTMR7 (myotubularin related protein 7)
- NCR3 (natural cytotoxicity triggering receptor 3)
- NPM1 (nucleophosmin 1)
- NRAS (NRAS proto-oncogene, GTPase)
- OSGIN1 (oxidative stress induced growth inhibitor 1)
- OXA1L (OXA1L mitochondrial inner membrane insertase)
- PAPPA (pappalysin 1)
- PPP1R15A (protein phosphatase 1 regulatory subunit 15A)
- PPP1R17 (protein phosphatase 1 regulatory subunit 17)
- PPY (pancreatic polypeptide)
- PRB1 (proline rich protein BstNI subfamily 1)
- PRG4 (proteoglycan 4)
- RERE (arginine-glutamic acid dipeptide repeats)
- RFPL2 (ret finger protein like 2)
- RPL18 (ribosomal protein L18)
- RPL39L (ribosomal protein L39 like)
- SLC3A2 (solute carrier family 3 member 2)
- SMC1A (structural maintenance of chromosomes 1A)
- TBC1D31 (TBC1 domain family member 31)
- TRIB1 (tribbles pseudokinase 1)
- TRPM3 (transient receptor potential cation channel subfamily M member 3)
- WASHC4 (WASH complex subunit 4)
- ZNF821 (zinc finger protein 821)

Gene set: CPC014 HEPG2 6H-hy-11005-10.0
